LJP005 HS578T 24H-neratinib-0.12
Homo sapiens, Enrichr library LINCS L1000 Chem Pert

Set type: genes differentially expressed after treatment with a drug or compound
Resource: https://clue.io/

Up-regulated or higher (39):
CSTA SLC7A11 SORL1 SELENOP HBB NUPR1 HMOX1 INTS3 ADIRF CHI3L1 DCN CASP7 FLOT1 BLVRB TSC22D3 JCHAIN SLC1A4 IFI27 DEFB1 NQO1 ASNS ALDH3A2 CADM1 RAB13 CHAC1
CLDN10 SCGB1D2 DDIT4 APOE SCGB2A2 ARHGEF2 CRIP1 LYZ ALDH2 SPATA20 ADA KRT14 P4HTM PCK2

Down-regulated or lower (38):
- RFC2 (replication factor C subunit 2)
- MAFF (MAF bZIP transcription factor F)
- HMGB2 (high mobility group box 2)
- PHLDA1 (pleckstrin homology like domain family A member 1)
- GINS1 (GINS complex subunit 1)
- STMN1 (stathmin 1)
- CDC25A (cell division cycle 25A)
- EMP1 (epithelial membrane protein 1)
- CALM1 (calmodulin 1)
- CENPU (centromere protein U)
- SMC1A (structural maintenance of chromosomes 1A)
- LIG1 (DNA ligase 1)
- IGF2BP3 (insulin like growth factor 2 mRNA binding protein 3)
- PCNA (proliferating cell nuclear antigen)
- EZH2 (enhancer of zeste 2 polycomb repressive complex 2 subunit)
- CCNA2 (cyclin A2)
- LSM5 (LSM5 homolog, U6 small nuclear RNA and mRNA degradation associated)
- TSPYL5 (TSPY like 5)
- DNAJC9 (DnaJ heat shock protein family (Hsp40) member C9)
- CDK1 (cyclin dependent kinase 1)
- CXCL8 (C-X-C motif chemokine ligand 8)
- CDC6 (cell division cycle 6)
- SUV39H1 (SUV39H1 histone lysine methyltransferase)
- TOP2A (DNA topoisomerase II alpha)
- DTL (denticleless E3 ubiquitin protein ligase adapter)
- KIF20A (kinesin family member 20A)
- ZWINT (ZW10 interacting kinetochore protein)
- SERPINB2 (serpin family B member 2)
- RFC3 (replication factor C subunit 3)
- EGR3 (early growth response 3)
- HPGD (15-hydroxyprostaglandin dehydrogenase)
- NFKBIA (NFKB inhibitor alpha)
- TYMS (thymidylate synthetase)
- THBS1 (thrombospondin 1)
- MYBL1 (MYB proto-oncogene like 1)
- MCM5 (minichromosome maintenance complex component 5)
- WEE1 (WEE1 G2 checkpoint kinase)
- CCL2 (C-C motif chemokine ligand 2)
